Set: ROCK2
Organism: Homo sapiens
Source: Harmonizome dataset CM4AI KOLF21J CRISPRi Gene Perturbation Atlas
Set type: gene perturbation
Association: gene-gene perturbation associations by differential expression of gene A following perturbation of gene B
Measurement: gene expression by RNA-seq
Rho-associated, coiled-coil containing protein kinase 2. The protein encoded by this gene is a serine/threonine kinase that regulates cytokinesis, smooth muscle contraction, the formation of actin stress fibers and focal adhesions, and the activation of the c-fos serum response element. This protein, which is an isozyme of ROCK1 is a target for the small GTPase Rho. [provided by RefSeq, Jul 2008] (NCBI Entrez Gene Database, 9475)

Increased expression (276):
TTC21A, OVOL3, DND1, CRYBB3, COL8A1, SYTL4, ZGLP1, DMXL1, IRF7, MAGEA4, SH2D7, MYBPC1, TAS1R1, LRRC38, CLCNKA, NRSN1, SERF1B, SYNE3, DLEC1, FOXD1, SHD, GLRA3, KCNK2, C4orf50, SULT2B1,
MS4A4A, CHAC1, PARP3, TSGA13, MEI4, PPBP, PLCH2, PMPCA, IL22RA1, FGL2, GJA5, NANOS2, ABCC9, UCN, TMEM176B, NXPH3, CSRP3, MLXIP, ZNF98, DCAF4L1, SLC39A5, UNC45B, GFI1, BRINP2, AVPR2,
HAS1, C1orf141, OR2AJ1, TPM1, RGPD4, DLX4, MEIKIN, ATP8B4, TRIM72, ARSF, SLC35G6, TNNI1, SPESP1, NALCN, PDZD9, EPB42, MBD3L3, SLC22A13, ARHGAP36, LRG1, RSPO3, SSTR3, C19orf67, TMEM80, SPDYE6,
SAXO5, STING1, ERVW-1, GIPC3, HAO2, LAT, SIM1, TCERG1L, C1QTNF9B, IGSF23, OR1C1, SAG, GPR37L1, SELL, LOC112694756, CCN5, VARS1, CIMIP4, TEX53, ADAMTSL4-AS2, C1orf232, TMA7B, SMIM45, CTXND1, TMEM238L,
EZHIP, DIPK1C, CFAP141, CCDC190, SPACA9, KHDC1L, GATA4, NPIPB9, CXCL16, PTP4A1, ENOSF1, CATSPERD, CATSPER3, COL6A6, ITK, ZBTB16, SLC9A2, DMP1, OAS3, SCRG1, MYH15, NAA35, C6orf118, CLEC6A, PRDM6,
SYT15, FAM107A, LTF, METTL1, BEST3, ABCB11, WNT9B, GPR83, PLEK2, SAMD14, SPAG4, PTPRR, LRRC32, MAT2A, RETNLB, CXCR4, PTGIR, GLOD5, SLC6A13, CBX8, MAMLD1, GABRR1, CGB1, ODF1, PCDHGA2,
MCCD1, ARR3, BTNL8, VAX2, SPTBN5, KRT3, A3GALT2, CCL27, CD28, ZNF132, MRLN, DHX8, RGS11, EXTL1, TP53BP2, RAD51B, VWA3B, IL1B, CSF1R, CALY, LOXHD1, WDR13, EFCAB12, IGIP, POU4F1,
CITED1, ZNF213, GPRC6A, SMPD3, DRC1, TMEM255A, PPAN, TMPPE, SSC5D, MLIP, GNA15, OCM, FGR, CRYBA4, MORN5, SPHKAP, NTN5, CDH17, USP14, PRH2, CTRB1, CFB, NPIPA7, TP53INP2, TLDC2,
CCDC83, PCDHGA11, SPDEF, FXYD2, ISLR2, IRX5, NRGN, CACNG3, NKPD1, BANF2, FAM9B, NWD2, RTP1, WNT8B, OR5V1, MRO, SLC44A4, BMP3, DENND6B, ZAP70, HLA-DPA1, GRP, SP5, RPEL1, S100A2,
LHX6, ADRA1B, MPZL2, TMEM86A, CHRM4, TMEM182, SLC24A5, ARL2BP, PRR15L, PRAM1, TBC1D26, SYTL5, CLCNKB, FRMPD1, DCAF12L2, OR2T12, PTGDR, THEM6, HSPB2, TMEM150B, CYSTM1, PMEPA1, ETFDH, PAPSS1, UTP23,
RBPMS2, JPH1, BANP, MRPL3, ZMYM4, MICU2, SAMD13, ERBIN, CTBP2, AQP11, AKT1, RGL3, RFC5, GGCX, PDHX, RPS6KA6, CHP1, ALAS1, AFAP1, BCL2L14, HEXIM1, FIGNL1, ERG, MBD5, IFRD1,
FLVCR1

Decreased expression (106):
- ARL9 (ARF like GTPase 9)
- ZNF641 (zinc finger protein 641)
- AASDH (aminoadipate-semialdehyde dehydrogenase)
- NDUFS5 (NADH:ubiquinone oxidoreductase subunit S5)
- CHAMP1 (chromosome alignment maintaining phosphoprotein 1)
- TSPOAP1 (TSPO associated protein 1)
- HYPK (huntingtin interacting protein K)
- NUDT18 (nudix hydrolase 18)
- LGI2 (leucine rich repeat LGI family member 2)
- CXXC5 (CXXC finger protein 5)
- FAM133A (family with sequence similarity 133 member A)
- HPCAL4 (hippocalcin like 4)
- RPH3A (rabphilin 3A)
- CENPN (centromere protein N)
- TMEM88 (transmembrane protein 88)
- MS4A12 (membrane spanning 4-domains A12)
- MMRN2 (multimerin 2)
- ADAMTS18 (ADAM metallopeptidase with thrombospondin type 1 motif 18)
- ELMOD1 (ELMO domain containing 1)
- TSHR (thyroid stimulating hormone receptor)
- PRKX (protein kinase cAMP-dependent X-linked catalytic subunit)
- ST8SIA6 (ST8 alpha-N-acetyl-neuraminide alpha-2,8-sialyltransferase 6)
- SLC5A2 (solute carrier family 5 member 2)
- SOX9 (SRY-box transcription factor 9)
- SEC61G (SEC61 translocon subunit gamma)
- SAMTOR (S-adenosylmethionine sensor upstream of mTORC1)
- PLPP7 (phospholipid phosphatase 7 (inactive))
- PTGR3 (prostaglandin reductase 3)
- VEGFD (vascular endothelial growth factor D)
- CBARP (CACN subunit beta associated regulatory protein)
- H1-0 (H1.0 linker histone)
- TTLL13 (tubulin tyrosine ligase like 13)
- BTBD8 (BTB domain containing 8)
- VPS16 (VPS16 core subunit of CORVET and HOPS complexes)
- UNC5CL (unc-5 family C-terminal like)
- CEP164 (centrosomal protein 164)
- TRMT13 (tRNA methyltransferase 13)
- L1CAM (L1 cell adhesion molecule)
- KCNAB3 (potassium voltage-gated channel subfamily A regulatory beta subunit 3)
- POC1B-DUSP6 (POC1B-DUSP6 readthrough)
- GAPVD1 (GTPase activating protein and VPS9 domains 1)
- CBLIF (cobalamin binding intrinsic factor)
- CHD9NB (CHD9 neighbor)
- ROCK2 (Rho associated coiled-coil containing protein kinase 2)
- SAMHD1 (SAM and HD domain containing deoxynucleoside triphosphate triphosphohydrolase 1)
- DNAH12 (dynein axonemal heavy chain 12)
- EPB41L2 (erythrocyte membrane protein band 4.1 like 2)
- F12 (coagulation factor XII)
- BHMT (betaine--homocysteine S-methyltransferase)
- TMEM209 (transmembrane protein 209)
- SCRN1 (secernin 1)
- TMED5 (transmembrane p24 trafficking protein 5)
- OSGEPL1 (O-sialoglycoprotein endopeptidase like 1)
- UBE2G1 (ubiquitin conjugating enzyme E2 G1)
- DDRGK1 (DDRGK domain containing 1)
- CDCA2 (cell division cycle associated 2)
- LSM5 (LSM5 homolog, U6 small nuclear RNA and mRNA degradation associated)
- PLAC1 (placenta associated 1)
- CPEB3 (cytoplasmic polyadenylation element binding protein 3)
- ZNF750 (zinc finger protein 750)
- PCDHGB2 (protocadherin gamma subfamily B, 2)
- FBXO32 (F-box protein 32)
- ZNF831 (zinc finger protein 831)
- MMP19 (matrix metallopeptidase 19)
- GJB5 (gap junction protein beta 5)
- SS18L2 (SS18 like 2)
- LIN28A (lin-28 RNA binding posttranscriptional regulator A)
- FAM53A (family with sequence similarity 53 member A)
- CCNF (cyclin F)
- EPN3 (epsin 3)
- NBPF8 (NBPF member 8)
- GJC3 (gap junction protein gamma 3)
- ZNF704 (zinc finger protein 704)
- ABHD17C (abhydrolase domain containing 17C, depalmitoylase)
- TDP2 (tyrosyl-DNA phosphodiesterase 2)
- HIRA (histone cell cycle regulator)
- PTGES3L (prostaglandin E synthase 3 like)
- CXXC4 (CXXC finger protein 4)
- FZD8 (frizzled class receptor 8)
- PI4K2A (phosphatidylinositol 4-kinase type 2 alpha)
- HOMEZ (homeobox and leucine zipper encoding)
- SF3B5 (splicing factor 3b subunit 5)
- ADAMTS20 (ADAM metallopeptidase with thrombospondin type 1 motif 20)
- RAB39B (RAB39B, member RAS oncogene family)
- CEPT1 (choline/ethanolamine phosphotransferase 1)
- UMPS (uridine monophosphate synthetase)
- STYXL1 (serine/threonine/tyrosine interacting like 1)
- HIPK3 (homeodomain interacting protein kinase 3)
- GNA12 (G protein subunit alpha 12)
- OSBPL11 (oxysterol binding protein like 11)
- SGSM2 (small G protein signaling modulator 2)
- MYLK3 (myosin light chain kinase 3)
- TOGARAM2 (TOG array regulator of axonemal microtubules 2)
- RAMACL (RNA guanine-7 methyltransferase activating subunit like)
- KLF4 (KLF transcription factor 4)
- SLC1A2 (solute carrier family 1 member 2)
- C1QTNF3 (C1q and TNF related 3)
- ATOSB (atos homolog B)
- VENTX (VENT homeobox)
- RRAGB (Ras related GTP binding B)
- RUVBL1 (RuvB like AAA ATPase 1)
- CAMKMT (calmodulin-lysine N-methyltransferase)
- TPST1 (tyrosylprotein sulfotransferase 1)
- CDK12 (cyclin dependent kinase 12)
- KCNH7 (potassium voltage-gated channel subfamily H member 7)
- EBPL (EBP like)
